Organism: Homo sapiens
Source: Enrichr library Drug Perturbations from GEO 2014
Set type: genes differentially expressed after treatment with a drug or compound
Resource: http://www.ncbi.nlm.nih.gov/geo/

Up-regulated or higher (563):
ABCB1, ABHD17C, ABLIM2, ACADVL, ACRBP, ACSS2, ACTA2, ACTG2, ADA, ADAM15, ADAMTS6, ADCY3, ADCY9, ADGRL1, AGAP3, AGBL5, AGPAT4, AHI1, AIF1, AIG1, AKIP1, AKR1C2, ALCAM, ALDOC, ALKBH7,
ALS2, ALS2CL, AMDHD2, AMOT, ANG, ANKDD1A, ANKRD6, ANKRD9, ANO8, ANTXR2, ANXA1, AP1S1, APP, ARHGAP33, ARID3A, ARL2, ARL4A, ARMCX2, ASAP3, ASB7, ASMTL, ASPHD2, ATOSB, ATP1B3, ATP23,
ATP6V0A1, ATP7B, B4GALT5, BAIAP2L1, BARD1, BATF3, BCL3, BCL6, BCL9, BCORL1, BEX5, BMF, BPHL, BRICD5, BTG3, C17orf58, C1orf115, C1QB, C5, CA11, CACNB3, CALY, CAMK2N1, CAMKK2, CAPN12,
CASTOR1, CAVIN1, CBLN3, CCDC106, CCDC110, CCDC144NL, CCDC171, CCDC183, CCDC24, CCDC28B, CCNB1IP1, CCR2, CCR3, CD58, CD69, CD74, CDC42EP4, CDK2, CDK6, CDKL3, CDKN2C, CEBPA, CELSR3, CGN, CHCHD10,
CHD7, CHI3L2, CHKA, CHPT1, CITED4, CLC, CLDN12, CLDND2, CLIC1, CLIC4, CLIP2, CLIP3, CLN8, CMTM8, CNN3, COL6A1, COL9A2, COMTD1, CORO1B, CORO6, CPA3, CPT1C, CR2, CREG1, CRIP2,
CRYBG2, CTDSPL, CTIF, CTNNA1, CTNNAL1, CXADR, CXCL16, CXCL3, CYP2R1, CYSTM1, D2HGDH, DBN1, DBNDD1, DCTN6, DCUN1D4, DDIT4, DENND2C, DLEU1, DLK2, DLL1, DNHD1, DNM1, DOCK3, DOK4, DPY19L1,
DPYSL2, DSC2, DUSP9, EAF2, EEF1A2, EEF1AKMT3, EFEMP2, EFNA1, EHD4, EIF1AY, ELOVL5, ENKD1, ENO3, EPDR1, EPHB6, ERVW-1, EXD3, EXTL2, EZH2, F12, F2RL1, F5, FABP5, FADS1, FAH,
FAHD2B, FAM110A, FAM181B, FAM184A, FAM216A, FBXO44, FCER1A, FEZ1, FGF9, FGFRL1, FHL3, FLYWCH1, FOXD2, FRMD6, FSD1, FXYD1, FXYD7, GABARAPL1, GADD45A, GAL3ST4, GALK1, GAMT, GAPDH, GATA2, GBP5,
GCA, GCHFR, GDF11, GFI1, GGH, GIPC1, GLIPR1, GNA11, GOLGA6B, GPR160, GPR65, GPRASP2, GPT2, GRAMD4, GRN, GSDMB, GSE1, GSPT2, GTF2H4, H1-0, H1-10, H1-2, H2AC11, H2AC18, H2AC20,
H2AJ, H2BC5, H3-3B, H4C12, HAVCR2, HEMGN, HEMK1, HERC5, HES6, HIP1R, HLA-DMA, HLA-DPA1, HMGA1, HMGN5, HOOK2, HOXC13, HSD17B8, HSPA1B, ICAM5, ID2, ID3, IER5, IFI44L, IL18R1, IMPA2,
ING2, INKA1, ISYNA1, ITGB1BP2, ITIH4, ITM2C, ITPR1, IZUMO4, JARID2, JAZF1, JUN, KCNH3, KCNMB4, KCTD12, KDM5D, KIF5C, KIFC2, KISS1R, KLHDC8B, KLHDC9, KLHL17, KLHL5, KLK11, KLRC3, LAPTM4B,
LDAF1, LGALS1, LGMN, LIAT1, LIMA1, LMO4, LMTK3, LOC100506057, LOC113230, LOC286254, LOC338758, LOC642441, LOC728715, LOC730256, LOC81691, LRRC20, LRRC42, LRRC8B, LY96, LYPD3, LZTS3, MAD2L2, MAMLD1, MAP3K6, MAP3K8,
MAPRE2, MAPRE3, MAPT, MED20, METRN, MEX3B, MIAT, MICAL1, MIDN, MLLT11, MMD, MPP1, MPZL1, MS4A2, MS4A3, MSRB2, MST1, MT1A, MT2A, MTFP1, MTMR11, MTURN, MUM1, MYH10, MYL5,
MYL6B, MYO18A, MYO1C, MYO1D, MYO1G, MYO1H, MYOM1, NABP1, NACC2, NDRG2, NDRG4, NECTIN3, NEK3, NFE2L3, NFIA, NLGN2, NOXA1, NPM3, NRBP2, NRIP3, NRM, NT5M, NTAQ1, NTHL1, NTN5,
NUDT6, OAS1, OAT, OCRL, OR10AD1, OR1K1, PAFAH1B3, PAK1, PAM, PAOX, PAQR4, PCSK1N, PCSK5, PDE5A, PFKFB4, PFKM, PFKP, PGGHG, PHLDB1, PHLDB2, PIERCE1, PIGH, PIK3C2B, PIP5KL1, PJA1,
PLAUR, PLCH2, PLEKHG2, PLEKHH2, PLS1, PLXNB1, PNKD, PODXL2, POLE2, PPP1R14B, PPP2R2B, PPP4R4, PRADC1, PRCP, PRRT1, PRRT2, PRXL2A, PSRC1, PTGER4, PTK2, PTMS, PTPN12, PTPN7, PTTG1, PURB,
RAB11FIP5, RAB24, RAB27B, RAB33A, RAB37, RAB3IP, RABAC1, RAC3, RAI1, RAI14, RALGPS1, RASGRP3, RBM11, RDH10, RECK, REEP6, RELL2, RGL1, RGS1, RGS2, RHOBTB3, RHOC, RHOQ, RIDA, RIMS3,
RMI1, RNASE2, RNASE4, RNASEK, ROBO3, RPS26P11, RPS4Y1, RPS6KA2, RRAGD, RRAS, RTN3, RUNX2, RWDD2A, RXRA, SAMD9L, SAP30, SCARB1, SCD, SCPEP1, SEPTIN11, SEPTIN3, SEPTIN4, SERPINE2, SERPINI1, SERTAD3,
SGCE, SGPP2, SHISA2, SIX5, SLC22A17, SLC25A23, SLC25A29, SLC25A37, SLC26A6, SLC27A1, SLC29A4, SLC35B2, SLC44A1, SLC50A1, SLFN11, SLITRK1, SMARCD3, SMIM14, SMR3B, SNAPC2, SNCA, SNTB1, SNTB2, SORBS1, SOX12,
SPATA7, SPIN4, SPINK2, SPINT2, SPRY1, SRGAP3, SRGN, STARD10, STARD5, STK3, STMN1, STRC, STX11, STX1A, SUCO, SUSD4, SWAP70, SYT11, SYTL2, TCEAL2, TCEAL3, TCEAL4, TCEAL9, TCFL5, TENT5C,
TIMP2, TLCD3A, TLE2, TLR5, TM7SF2, TMCO5A, TMEM106C, TMEM205, TMEM256, TMEM9, TMSB15B, TNF, TNFAIP3, TOX2, TPD52, TRIB1, TRIB3, TRIM3, TRIM46, TRIM69, TRIP10, TRO, TRPV1, TSC22D1, TSEN54,
TSHZ3, TSLIG3B, TSPAN33, TSPAN4, TSPAN5, TSPAN7, TSPAN9, TST, TTC21A, TUBB, TUBG1, TXN, TYMP, UAP1L1, UBE2E2, UBE2E3, UBTD1, VAMP5, VAV3, VPS37D, WDR54, WNT10B, YWHAH, ZDHHC9, ZEB1-AS1,
ZHX3, ZMAT3, ZNF219, ZNF281, ZNF454, ZNF467, ZNF580, ZNF581, ZNF768, ZNF775, ZNF821, ZNF827, ZSCAN16

Gene set: vorinostat homo sapiens gpl6947 gse41504 chdir
Study: GSE41504
